CPC006 THP1 6H-abt-751-10.0
Homo sapiens, Enrichr library LINCS L1000 Chem Pert

Set type: genes differentially expressed after treatment with a drug or compound
Resource: https://clue.io/

Up-regulated or higher (107):
AAK1 AASS ACTG1 ADAM28 ADH5 AFF1 AGRN AIRIM AKAP13 ALDH1L1 ALDH7A1 AMACR AMIGO2 ANKRA2 ANKRD26 ANXA2P2 APMAP APOE APOOL ATF1 ATF4 ATP2B1 ATXN2L B4GALT4 BAHCC1
BAP1 BCKDK BCL10 BHLHE40 BMP3 CAPRIN1 CARMIL1 CCDC6 CCND2 CDC14A CDC42EP4 CEP76 CETN1 CFH CHRD CLCN4 CLDN7 CLEC1B CLEC2B CLEC4A CLN8 CNMD COL4A3 CTBP1 CYP4A11
DDB1 DDX52 DHRS7 DKK3 DMTN DNTTIP2 DPT EIF4B EIF4E EMC7 EPHA3 ERG ERG28 FAM149B1 FAM182B FBXW10B FGFR2 FOSL2 FOXM1 GAA GALNT3 GOLGA2 GYS1 HDAC6 HNRNPH3
HRC HS3ST1 HTR5A ITGB3 JPT2 KANSL2 KIF18B MRPL24 MYO10 NOSIP NPBWR2 NPRL3 NR2F6 NRP2 NTRK2 PGAM1 PIH1D1 PMPCA PNLIPRP2 POLR1HASP RARB RNH1 SNHG20 ST3GAL6 STX1A
WASHC4 ZNF839 ZNF84 ZNRF4 ZP2 ZPBP ZRSR2

Down-regulated or lower (56):
COASY, CRK, PSMG1, TMEM267, TIMM9, BTF3P11, DKC1, FPGT, BMAL1, HAUS6, ARF1, ZMYM2, MICALL1, ARHGEF7, CYP1A1, IFNA2, ATP5MG, NIPSNAP2, TRAPPC13, HOXA10, GATA3, ABHD2, SCP2, CARHSP1, EPHX2,
MRPL19, CRISP3, RPL39L, GABRE, QTGAL, BLTP2, ACOT7, ATP2A3, KIAA0319L, TNIP1, YJU2, ANGPT2, UBE3C, HADHB, COBLL1, IER3, CPEB1, CAST, CLK4, DPP6, ASB4, FLNB, PODNL1, AKR1C1, CASP6,
SMNDC1, IFT81, PAICS, NUP62, CPLANE1, BMP1
